Organism: Homo sapiens
Source: Harmonizome dataset LINCS L1000 CMAP Chemical Perturbation Consensus Signatures
Set type: small molecule perturbation
Association: gene-small molecule associations by differential expression of gene following small molecule perturbation
Measurement: gene expression by L1000 assay

Increased expression (1):
ALDH5A1

Decreased expression (30):
SUV39H1, TBP, EIF4ENIF1, CDC25A, TIPARP, OBI1, TMEM11, TTC4, WDR82, NGDN, CDK7, RNF111, GEMIN4, CREBBP, FEM1B, BRPF1, TAF4, SLC6A2, JMJD6, MTHFSD, PHF3, FOXK2, NCAPH, AKAP10, WEE1,
ALKBH1, CHERP, PLAGL2, SEC24B, ADNP

Gene list: BRD-K79222491
